Signature: IONOMYCIN
Species: Homo sapiens
Database: PTMsigDB
Category: sites that change under a treatment, curated by PhosphoSitePlus

Proteins with sites that go up (7):
- AKT1 (AKT serine/threonine kinase 1): S473 up; T308 up; PMID 16774943, 22173970, 11976320
- CAMK4 (calcium/calmodulin dependent protein kinase IV): T200 up; PMID 15769749, 19506079
- MAPK1 (mitogen-activated protein kinase 1): T185 up; Y187 up; PMID 12370087, 16774943
- MAPK3 (mitogen-activated protein kinase 3): T202 up; Y204 up; PMID 12370087, 16774943
- PRKAA1 (protein kinase AMP-activated catalytic subunit alpha 1): T183 up; PMID 15980064, 17244528
- STMN1 (stathmin 1): S16 up; PMID 8245003, 7925472
- TPD52 (tumor protein D52): S176 up; PMID 18832449, 20032513
